Organism: Homo sapiens
Source: Harmonizome dataset LINCS L1000 CMAP CRISPR Knockout Consensus Signatures
Set type: gene perturbation
Association: gene-gene associations by differential expression of gene A following perturbation of gene B
Measurement: gene expression by L1000 assay

Increased expression (250):
LSM5, NIBAN1, CPE, ZMIZ1, SELENOP, PPP2R5E, CADM1, ANPEP, ZMYM2, MBL2, TGFBI, SDC2, PRDX2, AHNAK2, NCAM1, PDGFC, PTPRE, MDFIC, HMGB1, F13A1, NOTCH2NLA, MATN2, CUX1, SFRP1, RUFY3,
CDCA4, TNC, NMU, NIT1, MT1M, PTS, CNN3, PXMP2, GBA1LP, TSC22D2, ALB, SLC1A3, QKI, ZFP36L1, ALDH1A3, ETS1, GRB10, PHACTR2, SUPV3L1, CSRP3, ADIRF, PEG10, PID1, MMP2, FABP4,
SLC7A1, FADS1, SLC38A1, EIF4G1, PRKDC, FOXO1, SERPING1, DNMT1, RAPSN, CDH2, RNF130, RTN1, NBPF10, ESYT1, RFC5, CBS, ASPH, MT1E, SFTPB, PPP1R1A, BEX1, TYROBP, NDFIP1, DST, TENT4A,
ARHGEF4, RDX, MET, ECHDC3, DLG1, PCDH17, KCTD12, AKR1C2, RNF13, SOX11, CBX5, CNOT2, AKR1C1, MMP14, CDO1, ZIC1, SCRG1, TFR2, REC8, LRP1, DEK, SC5D, SACS, ADGRA3, LRP8,
AQP1, ANKS1A, F3, SRSF1, SLC43A3, FUT8, APOC3, RAB21, KLF7, SPOCK1, PEA15, DNAJA3, TARS1, NUP58, KANK1, MICU2, MFAP4, ANXA1, XPOT, MYBL1, PHLPP1, GAS7, RNASE1, LRIG1, WDFY3,
ELOVL2, PFKFB3, SON, IPO5, AGPAT5, GNE, ZBTB35, STARD13, RARRES2, LRRC40, SPDL1, ME2, SKP2, NFIC, RAD23B, DPT, PLOD2, MGLL, WWC3, SLIT2, ADAMTSL3, ABCA1, ADAM9, CDC20, SIRPA,
CTSZ, SDC3, JMJD1C, LMO2, ARL6IP1, HNRNPH3, CXCL1, LEPROT, CFHR2, SEC62, CA2, INHBE, CREB5, PKN2, GABBR1, KIF1A, DIP2C, FNDC3A, CALCA, REV1, POLR2D, LOXL2, GSAP, CD209, CHD9,
RAPGEF2, CYP2C8, H1-0, PPP1R12A, ISCA1, NUP107, SMAD4, ATP5ME, ORM1, ASPN, CNTN1, DAZAP1, TXNDC9, KPNB1, DCK, NDUFS4, TNKS2, DAAM2, DDX3X, NPTN, EPB41L3, UAP1, CDK2AP1, RASL12, SERPINC1,
TPBG, PRKAR1A, FOXD1, CPD, SLC16A1, ZW10, PTK2, CPB2, AUTS2, ZNF532, REXO2, SRRM2, BNIP3, KIF14, PDPK1, SLC30A1, AMPH, HAT1, LRP12, SLC9A6, TACC3, SERPIND1, KIF13A, ZDHHC17, ZNF12,
SHOX2, ST6GAL1, CDK13, BCL6, NOTCH2, MTHFD1, BLTP2, KLHL2, SLTM, DIXDC1, FAM13B, APOB, PPP1R3C, RREB1, TNS3, SCAF4, YTHDC2, HS3ST1, KIF20A, STC2, PTGER3, ISOC1, UBA6, ACSL1, PDLIM7

Decreased expression (249):
MAGEA3, LTF, EPCAM, S100A7, ACTA2, AOC1, AQP3, TSPAN8, CLIC3, MAP7, DSP, BHLHE41, S100P, LY75, QPRT, TCIM, RARRES1, DIPK1A, NEDD9, PERP, DERA, MAGEA12, CDKN1A, KRT5, KYNU,
ADD3, NSDHL, SLC39A4, AKAP12, PDGFRA, HOPX, TNNT1, CCN2, AGTR1, SLC44A4, GPX2, TADA2A, KRT14, DCN, CYBA, ATF3, SLC2A3, TMC5, HSPA6, CDH1, PRPF4, ACSF2, FXYD3, PIP, IFI27,
SLC18A1, KRT19, MSMB, PRAME, ABCG2, COL6A3, FCGBP, AEBP1, IFIT1, LAGE3, DACH1, IFITM1, WFDC1, IL15, ALDH1A1, GUCY2C, IFI30, CD52, CRIP1, CALML5, CLCA2, TCTA, MAGEA1, PITX3, ISG20,
DNAJB1, ROBO1, TM4SF1, MME, LY6E, PYCARD, CASP10, ZNF185, BAMBI, HSPA1A, SLC67A1, PUF60, SCGB2A1, RNASE6, FAR2, PODXL, EEF1D, LGALS2, CCL5, IRF6, PHLDA2, PLIN2, COG2, CRYBG1, DUSP5,
HEPH, KRT15, ICAM2, ACP3, VIL1, ITM2C, SLC1A1, GJA1, GSTZ1, TBX3, POF1B, CST1, SCN3A, MVP, SCPEP1, LUM, AGR2, ADH5, MAN1C1, MARCKSL1, IL2RG, RHOC, JCHAIN, HERC5, BRINP3,
BCAP31, TMEM38B, IKBKE, CCDC85B, CETN2, PIP5K1B, STEAP1, TNIP1, F2RL1, IFI6, FABP7, LGALS4, PDLIM1, CASP7, SLC27A2, MXRA7, FERMT1, RFTN1, CEACAM5, BIRC3, LRRN3, HLA-DQA1, SQSTM1, NQO1, HSPB1,
NEU1, CA12, AAMDC, HILPDA, CACNA1D, KLF4, MUC13, ATOX1, MYB, SULT1C2, ANXA2, UCP2, SCGB1D2, INAVA, MDK, PAMR1, TIMM17B, SSR4, SPINT2, CYTIP, EFNA1, HDHD3, TFF1, COL10A1, S100A14,
IRF7, AMH, ANXA13, GATA3, ETNK1, SERPINH1, FDXR, CDH17, SERPINA1, COX15, IFIT3, H2BC5, FTH1, PLAAT4, TBC1D4, TRIM14, RRAD, SLC3A1, IGLL1, RHOB, MBOAT7, NID2, BSPRY, JUP, DPEP1,
GABRP, SCO2, COLEC11, MLPH, CD69, SLC5A6, JAM3, KCNJ16, RAB25, ANGPT2, SP110, IGBP1, OAS1, FZD7, NEBL, NAT1, PAK1, NOSIP, MB, CXADR, CEACAM1, GGT1, CSTA, AP1M2, PTPRN2,
SLC7A7, TBX2, RBM34, C2CD5, BGN, TNFSF4, BBOX1, S100A8, ESRP1, COL4A3, DRG1, IER5, PDZK1, DNAJC12, ECI2, CD59, LGALS3, ACVR1B, TPM2, WLS, ID3, ALDH3B1, EIF3I, OPTN

Gene set: FER
fer (fps/fes related) tyrosine kinase. The protein encoded by this gene is a member of the FPS/FES family of non-transmembrane receptor tyrosine kinases. It regulates cell-cell adhesion and mediates signaling from the cell surface to the cytoskeleton via growth factor receptors. Alternative splicing results in multiple transcript variants. A related pseudogene has been identified on chromosome X. [provided by RefSeq, Apr 2015] (NCBI Entrez Gene Database, 2241)
Link: https://ncbi.nlm.nih.gov/gene/2241
